Organism: Mus musculus (genes given as human orthologs)
Source: Harmonizome dataset GEO Signatures of Differentially Expressed Genes for Gene Perturbations
Set type: gene perturbation
Association: gene-gene associations by differential expression of gene A following perturbation of gene B
Measurement: gene expression by microarray

Increased expression (208):
KLK7, MARK3, ASPRV1, CTNNB1, SERPINA7, GPR37L1, CCNO, ESCO1, CSDE1, SMIM23, STAC, MCEE, AP1G2, ALOX15B, BEX3, ITGA7, ENTREP1, TRHR, TERT, DDX21, BPIFA2, SMC6, GLRX, SLC17A1, TEKT3,
DLGAP4, THOC7, RLN1, UCP3, ADGRB3, HSPA1L, KCNV2, MEIOB, RPS25, KRT35, GLB1L3, PSD2, KRT39, KLHDC7A, ACCSL, ART4, LIN7C, DUSP15, PHF8, SNAP47, INTS5, HACD4, RPS14, ZNF483, AFG2B,
ZNF423, EIF4A1, TUSC1, ADAM21, CCDC158, ZBTB41, CA5A, COMP, DDX43, GPD1L, TMC8, SHISA2, PALB2, AGTR1, GTF3C3, SNX15, KIF28P, LOC728392, MLANA, UXT, AP3B1, SGPP2, BTNL9, LOC729800, DNAJC2,
DSCC1, EEF1A1, RHPN1, CD68, DPYSL3, ISCA2, BMP15, CCDC116, ADCK2, ENPP6, CYP2R1, IMP4, CLTC, C1QC, NECTIN2, SIGMAR1, CRYGS, HOXB5, GPR39, SAR1A, ZNF692, TOMM20, ADGRF1, TNRC6B, MSH4,
ASTN2, GUCA1A, KRT25, MAP4K1, KCNH5, VWF, PLEK2, FPR2, CRTAP, B3GAT2, DDR1, SLC18B1, OAZ1, ATP6V1B2, GAL, DENND6A, SSNA1, SLC16A7, DZIP1, LEFTY2, ATP5F1D, TRIM35, TGM6, BCO2, CLDN9,
TEX35, TBC1D21, ADRA1B, DKK1, VPREB3, TMEM184A, TM9SF4, BEND3, TIGD3, XPO6, NDFIP1, ESRP1, SLC39A10, ZNF324, SERPIND1, PLXNA1, KCNK1, TG, HNRNPLL, FLII, IL5, SLITRK1, SLC23A1, SCNN1G, SIGLEC8,
EPHB3, SMIM13, TOM1, SLC19A1, TAFA1, MED12, LOC285423, DNAJC10, CTSG, NDUFB10, FOXC2, LPGAT1, ATG4B, SMPD2, KNTC1, RTN1, ZNF445, PTPN12, CXCR5, ATG5, MTNR1A, LEPROT, ELAPOR2, CAPN13, SULT1C2,
TRPM8, NDUFS8, FOLR1, MFSD2A, GPR4, PIAS1, TMPRSS11D, TMEM232, ZNF585A, IRS2, DCDC2C, VAT1, KCNJ4, PIK3C2G, HAND2, PCSK9, SLC30A5, MRPL42, PTPRS, RPS3, LIPA, GULP1, SOCS6, LIN28A, VIL1,
CDH18, ELP5, EIF5A, FIZ1, VIP, CENPH, PABPC4, PGM2L1

Decreased expression (261):
TBXT, RPL9, SCG5, SPRY3, PDZRN4, SLC25A45, CLDN6, UCN, PLCH1, NKX2-5, CACNA1E, STEAP1, GZMK, KLKB1, CNPPD1, TRIML1, FOXN4, MR1, DLX3, FAM53A, MN1, CYP2C9, ALDH3A1, VWC2L, LMAN1L,
LSM3, ANAPC13, SUMO2, SF3B6, GPR20, EEF1D, HCRTR1, DPT, BBS12, S100A1, GKN2, ANKRD54, SAXO4, TNNT1, RNF115, GRIN1, CYB561A3, PTP4A1, MTPAP, CNTN6, ATOH1, LRIT1, NALF1, SEPTIN10, TEP1,
COPS6, NAMPT, PCNX3, FEM1C, RGS13, CCKAR, CRYGB, HSD17B2, TTI1, SPAG6, HOXD11, USPL1, TIMM17B, LOXL4, RBFOX1, SLC25A31, COQ7, MED27, APOC2, TMPRSS4, CD244, GRHL1, GJB4, HSD17B4, CPLX4,
CACYBP, SLC15A5, PCGF5, POU2F2, TTC39C, ASPH, LTF, GPR31, ZCWPW2, FBXL13, TCP1, QRFPR, BBC3, SLC6A1, WNT10A, ILKAP, IL2, ABCC6, UBE2D3, RP1L1, LUZP2, PIGY, HS6ST1, TTC8, JCAD,
LARGE2, GRPR, SENP6, SYT9, MATK, STYK1, CLDND2, PRELID3B, YWHAQ, PYY, MYO1A, MRGPRE, BTF3L4, PKHD1L1, RNFT2, PRKCD, SLC26A5, WIPF1, SCN3A, GK2, CELSR3, PTX4, TMED7, SPAM1, NANOG,
SYTL1, CRCP, ZIC1, SYCP2, IL4, MSLN, DKK4, RANBP1, CPA4, CACNA1G, SF3B5, FAM209B, OR52A1, CFAP184, FAAH, PHLDB2, NCBP2, RPL10A, SLC5A7, ANXA10, CMKLR1, TNFRSF17, TAS1R2, SPR, GPR137C,
PTGER2, DPPA2, RPL21, CCDC175, D2HGDH, TM6SF2, TMEM212, HINT2, H1-10, FRAT2, ATP8B4, CHAT, RPS8, ABO, NALCN, POU5F1, TWF2, SLC39A4, COMMD3, PLA2G4E, LRCH1, FSTL3, EI24, OFD1, FPR1,
LRGUK, FBF1, PGD, RPL7A, CHRM3, PID1, NR1H4, TTC4, EXOC3L1, PHF19, ALX3, TRIT1, CYP27B1, HIF1AN, CDC50A, DRC12, NCF2, TSGA13, NOL8, PCDHB1, CABLES2, CCSER1, SLC44A3, LYPD8, CFAP53,
ACOT13, RAB39B, TPP2, KLRD1, PGPEP1L, HCFC1, RPS6KA3, RNF167, MMP1, CKM, HASPIN, A2M, CABS1, CCR3, MEF2B, NPLOC4, ABHD14A, POMGNT1, KATNA1, MYO16, NADK, ECEL1, DIO1, PCDHAC1, TMEM94,
MEIS3, KCP, TECTB, UBE2D4, RCOR1, KLK4, HTR2B, CEP89, KPNA7, SLC25A35, ZNF761, NRSN1, KRT76, CERS3, AVPR2, TCEAL9, CRACDL, MVB12A, NUMBL, FTMT, B3GNT7, TOX3, BARX1, POLR1A, SYT10,
RNF24, SLC6A20, PPP1R3E, SIX5, GALNT15, NEK8, SUN3, GPC2, P4HA3, TP53TG5, PEX11A

Gene set: ITGA7_OE_GDS3209_142_mouse_skeletal muscle
Study: GDS3209
Link: http://www.ncbi.nlm.nih.gov/geo/query/acc.cgi?acc=GDS3209
